Organism: Homo sapiens
Source: Harmonizome dataset LINCS L1000 CMAP Signatures of Differentially Expressed Genes for Small Molecules
Set type: small molecule perturbation
Association: gene-small molecule associations by differential expression of gene following small molecule perturbation
Measurement: gene expression by L1000 assay

Increased expression (45):
H1-2, KRT7, ZMAT3, CCK, ITM2A, H2BC8, SLC12A2, IL1B, TPPP3, EIF5A, DNAJB2, FOSB, CLDN3, MARCKSL1, SSBP2, LXN, 1060P11.3, ANXA1, TUBB6, MAGEB2, RBP1, TES, JUND, MAFF, OPN3,
PPP1R15A, CHIC2, DHRS2, KLF6, IGL, SOX9, KRT18, PDGFD, SPP1, MLF1, ICAM1, CST3, TPSB2, EDN1, TPSAB1, G0S2, COMP, PLXNB2, GADD45B, KLF2

Decreased expression (34):
- DLG5 (discs large MAGUK scaffold protein 5)
- SLC7A1 (solute carrier family 7 member 1)
- ADO (2-aminoethanethiol dioxygenase)
- A2M (alpha-2-macroglobulin)
- CBX1 (chromobox 1)
- CA12 (carbonic anhydrase 12)
- CDC25A (cell division cycle 25A)
- DDIT4 (DNA damage inducible transcript 4)
- RRS1 (regulator of ribosome synthesis 1)
- SLC5A3 (solute carrier family 5 member 3)
- SPRR1A (small proline rich protein 1A)
- TXNDC9 (thioredoxin domain containing 9)
- SIRT3 (sirtuin 3)
- STK39 (serine/threonine kinase 39)
- COL3A1 (collagen type III alpha 1 chain)
- HSPA8 (heat shock protein family A (Hsp70) member 8)
- SYNCRIP (synaptotagmin binding cytoplasmic RNA interacting protein)
- CCND1 (cyclin D1)
- SCUBE2 (signal peptide, CUB domain and EGF like domain containing 2)
- SPINK5 (serine peptidase inhibitor Kazal type 5)
- CP (ceruloplasmin)
- SLC26A2 (solute carrier family 26 member 2)
- LEF1 (lymphoid enhancer binding factor 1)
- GCNT3 (glucosaminyl (N-acetyl) transferase 3, mucin type)
- TYRP1 (tyrosinase related protein 1)
- ASS1 (argininosuccinate synthase 1)
- PI3 (peptidase inhibitor 3)
- CEACAM1 (CEA cell adhesion molecule 1)
- MUC5B (mucin 5B, oligomeric mucus/gel-forming)
- STC2 (stanniocalcin 2)
- MPZL2 (myelin protein zero like 2)
- CCDC86 (coiled-coil domain containing 86)
- HPGD (15-hydroxyprostaglandin dehydrogenase)
- PLS1 (plastin 1)

Set: BRD-K94012289_OSI-027_HME1_3_h_0.12_um
